Organism: Homo sapiens
Source: Enrichr library Drug Perturbations from GEO
Set type: genes differentially expressed after treatment with a drug or compound
Resource: http://www.ncbi.nlm.nih.gov/geo/

Up-regulated or higher (396):
TAGLN2, FAM32A, ANXA5, HSPE1, UBL5, EIF3L, RPS8, UPK1B, TMED2, PDZK1IP1, CDKN1B, NEDD8, IRX5, TARS1, CHCHD2, PERP, CD9, CTSD, AP1G2, KRT6B, CHMP1B, TALDO1, GCNT3, DPM1, RPN1,
SAT1, ASS1, CD99, ALDH3A1, CXCL6, PI3, CSK, KCMF1, IL1A, TNIP1, TGIF1, RAB9A, UGT1A4, NDUFB4, MGST3, TOMM7, HNRNPH2, MTCH2, HNRNPA2B1, NUCLEOLIN, CXCL2, ATP2A2, UBD, ZBED1, METTL9,
RIPK4, JUNB, CLNS1A, RPL27, IGFBP2, KLF10, PSMB7, TXNRD1, THBD, UGT1A10, SPINT2, PSMB1, GNG12, ZNF217, RAB25, COX4I1, TFAP2A, TTC9, UQCRFS1, SNRPD3, ATP12A, IFNGR2, FXYD3, MLF2, HMGN2,
EREG, KCTD9, CNIH1, SPRR1A, MTHFD2, EIF3M, CDC50A, TES, ALDH1A3, NQO1, RNF11, PLAU, ARTN, UQCRQ, NAE1, ATP6V1F, FUCA1, CYP4B1, HIGD1A, DYNLT3, U2AF1, FABP5, MIR1244-3, NHERF1, TRAPPC2,
RPS5, ETS2, SLC25A24, CAPZA1, CHMP3, RAP1B, CETN2, TSPAN1, SEC61B, DDR1, CEBPD, HIF1A, CXCL8, DNAJC15, NDRG1, MDH2, LGALS7B, NHP2, FIS1, CBX3, CAPNS1, EIF4H, IL6, GABRP, SUB1,
TGFBI, PSMB3, RPS27A, UQCRB, ARPC3, LGALS3BP, F3, CCNG2, RPL9, NFE2L2, UBA2, RPS26, TMEM123, IGFBP7, ARPC5, RPL36, C1QBP, CYBA, MMADHC, BTG3, WDR82, PTGS2, NDUFA1, KLF5, EIF4G2,
GCLC, RLIM, AREG, MYL12A, UQCR10, COX7A2, SLC20A1, RHOA, MRPL15, TDP2, NAMPT, LGALS3, CNBP, SERINC1, RPL23, HIGD2A, CEBPB, SERTAD2, PLAC8, FOXC1, FAU, LRRC42, MICU2, TCN1, TMCO1,
TRMT5, KLF4, NUPR1, SPRR3, OCA2, GNG10, GPX1, POLR2L, HMGN3, PRNP, COX6C, CDIPT, PRDX4, TMEM50A, IER2, ANXA11, IL1RN, KRT5, C1orf116, LASP1, PSAP, TUBA1A, THOC7, SDC1, MIF,
SPRR1B, LIMA1, PSMD10, ATP5PD, CAB39, CFB, KLK11, C11orf58, PXDC1, ABCD3, NDUFA13, ATP5ME, SRP9, CLIC1, CST3, TMEM135, PSMB4, TMA7, GDF15, ARPC1A, DAD1, ETHE1, UBE2E1, PABPC3, RPL13,
CAPZA2, CTSC, TIPARP, MORF4L1, TXN, RAB5IF, SSR4, YWHAQ, PGD, CIB1, TMED9, GADD45A, YBX3, H1-10, EIF4A3, IL1B, RPS25, HLA-F, TUBB4B, TIMP1, CMPK1, NDUFB6, DEGS1, LTF, ZFAND5,
PTGES3, UBE2A, HLA-DRA, TPI1, KRT13, COX5B, IGFBP6, ATP5F1E, TRIM22, HSPA5, RHOC, MSMB, MORF4, TMBIM1, RPL6, ARF1, NDUFS6, MTMR6, NDUFC1, COX7B, KRT17, RPL36AL, CYP1A1, SUCO, DERA,
FTH1, CDKN1A, HEBP2, CD81, SIK1, RPL35, ASAH1, RPS4Y1, SNRPG, KPNA2, SECTM1, SCP2, RBX1, FTL, NDUFA8, TNFAIP8, SLC25A6, TSC22D1, RGCC, VAMP8, DLD, UQCR11, HMGN1, CYP26A1, DDB1,
DDX5, GTF2IP1, NDUFAB1, RAB38, FHL2, LOC728825, PPP1R15A, MAP3K8, CYP1B1, DAPP1, SEC31B, IFITM2, GSTP1, ATP6V0B, BASP1, COX5A, LPAR6, S100A8, TMEM14B, DSTN, SUMO2, PSMA4, ATP6AP1, PDLIM1, NFIL3,
KRCC1, COX8A, HLA-G, MAFF, UBA52, DDIT4, HS3ST1, CCNL1, ATP5PB, GRN, KRT6A, MYLIP, GABARAPL2, LAMTOR5, ADIPOR1, ARPC2, LSR, SPCS1, SP3, ANXA2P2, TMEM9B, YRDC, FAM3C, P4HB, RPS14P3,
CHIC2, SCPEP1, HLA-DRB5, RPS9, RSL24D1, STK24, CA2, CD63, PPP2CB, LYN, TM9SF2, SLC7A5, COX7C, YWHAZ, PRSS23, MAT2B, MORF4L2, ATP1A1, HSD17B2, TSC22D3, AOPEP, IRF1, KRT15, RPL36A, ITM2B,
PSMB6, EIF3D, S100A11, PNRC1, GRAMD2B, TLE5, AHR, NAA50, IER3, SEC61G, MKNK2, ACSL1, POMP, ODC1, LIF, DBI, RPL5, IFI27, ARL8B, SERPINB2, PABPC4

Down-regulated or lower (204):
ACTB, ACTG1, ADM, AGR2, AKR1B10, AKR1C1, AKR1C2, AKR1C3, ALDH1A1, ALDOA, ANGPTL4, ANXA2, ARHGAP29, AUTS2, AVPI1, BCL6, BEX3, BPIFA1, BTG1, C3, CALM2, CAV1, CCN1, CCNI, CFHR1,
CFL1, CLDN1, CLEC2B, COX6A1, CP, CPNE3, CRELD2, CSTB, CXADR, CYFIP1, CYP2B6, DDX60, DKK1, DUSP10, ECHS1, EDN2, EEF1A1, EEF1A1P9, EEF1G, EFNA1, EGLN3, EIF2S3, EIF3H, EIF4A2, ENC1,
ENTPD3, EPAS1, EPHA2, EPHX1, ERO1A, FAM13A, FDFT1, GALNT7, GAPDH, GDI2, GGCT, GLRX, GNAS, GNE, GNG5, GOLPH3L, GPX3, H3-3B, HEY1, HILPDA, HMGB1, HNRNPA1P10, HSPB1, HUWE1, IARS1,
IDO1, IFI16, IGFBP3, KLHL2, KRT18, KRT19, KRT6C, KYNU, LCN2, LDHA, LDHB, LOC100505584, LOX, MAFB, MFSD1, MT1E, MT1H, MT1HL1, MT1X, MT2A, MXI1, NARS1, NEK7, NME1-NME2, NSA2,
NT5C2, NUCKS1, OASL, OAT, PABPC1, PACSIN2, PCNP, PDIA3, PFKFB3, PGK1, PIGR, PKM, PLK2, PLS3, PPIA, PPP1R3C, PPP2CA, PTMA, PTPRZ1, PTTG1IP, RAC1, RACK1, RCAN1, RPL10, RPL11,
RPL12, RPL13A, RPL17, RPL18AP3, RPL19, RPL21, RPL23A, RPL24, RPL27A, RPL3, RPL30, RPL32, RPL37A, RPL38, RPL39, RPL4, RPL41, RPL7A, RPL8, RPLP0, RPLP0P6, RPN2, RPS11, RPS12, RPS13,
RPS14, RPS15, RPS15A, RPS17, RPS18, RPS19, RPS2, RPS20, RPS24, RPS27, RPS28, RPS29, RPS3A, RPS6, RPSA, S100A2, S100P, SERINC5, SERPINA3, SERPINB5, SETP4, SFN, SGK1, SHLD2, SLC25A3,
SLC2A1, SLC38A1, SLC38A2, SLPI, SPCS2P4, SQOR, STAU1, STT3A, SULT1A1, TBCA, TENT5A, TFRC, TMSB10, TNFSF10, TOB1, TPT1, TSPAN13, TUBB6, TXNIP, UBB, UBC, UCP2, VBP1, VDAC2, VIM,
WFDC2, WSB2, ZNF91, ZNHIT6

Gene list: HYPOCHLOROUS ACID 24341 human GSE11630 sample 3199
Study: GSE11630
